Organism: Homo sapiens
Source: Enrichr library LINCS L1000 Chem Pert
Set type: genes differentially expressed after treatment with a drug or compound
Resource: https://clue.io/

Up-regulated or higher (65):
- AGR2 (anterior gradient 2, protein disulphide isomerase family member)
- IGKV4-1 (immunoglobulin kappa variable 4-1)
- NR4A2 (nuclear receptor subfamily 4 group A member 2)
- MAP1LC3B (microtubule associated protein 1 light chain 3 beta)
- TOB1 (transducer of ERBB2, 1)
- IFRD1 (interferon related developmental regulator 1)
- HSPA5 (heat shock protein family A (Hsp70) member 5)
- SLC5A3 (solute carrier family 5 member 3)
- IER5 (immediate early response 5)
- HSP90B1 (heat shock protein 90 beta family member 1)
- SLC38A2 (solute carrier family 38 member 2)
- TSC22D3 (TSC22 domain family member 3)
- MMP3 (matrix metallopeptidase 3)
- AKR1C2 (aldo-keto reductase family 1 member C2)
- IGHM (immunoglobulin heavy constant mu)
- GEM (GTP binding protein overexpressed in skeletal muscle)
- HSPA8 (heat shock protein family A (Hsp70) member 8)
- MAFF (MAF bZIP transcription factor F)
- AUTS2 (activator of transcription and developmental regulator AUTS2)
- HMGCS1 (3-hydroxy-3-methylglutaryl-CoA synthase 1)
- PER1 (period circadian regulator 1)
- IRS2 (insulin receptor substrate 2)
- KLF4 (KLF transcription factor 4)
- BHLHE40 (basic helix-loop-helix family member e40)
- HSPA6 (heat shock protein family A (Hsp70) member 6)
- NFIL3 (nuclear factor, interleukin 3 regulated)
- TCFL5 (transcription factor like 5)
- PMAIP1 (phorbol-12-myristate-13-acetate-induced protein 1)
- EPAS1 (endothelial PAS domain protein 1)
- PSAT1 (phosphoserine aminotransferase 1)
- LARP6 (La ribonucleoprotein 6, translational regulator)
- NRP1 (neuropilin 1)
- DDIT3 (DNA damage inducible transcript 3)
- TIMP3 (TIMP metallopeptidase inhibitor 3)
- HSPA1A (heat shock protein family A (Hsp70) member 1A)
- IGLV2-23 (immunoglobulin lambda variable 2-23)
- PHLDA1 (pleckstrin homology like domain family A member 1)
- NIBAN1 (niban apoptosis regulator 1)
- DNAJA1 (DnaJ heat shock protein family (Hsp40) member A1)
- LGR5 (leucine rich repeat containing G protein-coupled receptor 5)
- DDIT4 (DNA damage inducible transcript 4)
- MTHFD2 (methylenetetrahydrofolate dehydrogenase (NADP+ dependent) 2, methenyltetrahydrofolate cyclohydrolase)
- CRELD2 (CRELD disulfide isomerase 2)
- SEMA3C (semaphorin 3C)
- DNAJB9 (DnaJ heat shock protein family (Hsp40) member B9)
- RGCC (regulator of cell cycle)
- MANF (mesencephalic astrocyte derived neurotrophic factor)
- HERPUD1 (homocysteine inducible ER protein with ubiquitin like domain 1)
- HSPH1 (heat shock protein family H (Hsp110) member 1)
- CRISPLD2 (cysteine rich secretory protein LCCL domain containing 2)
- TGFA (transforming growth factor alpha)
- ATF3 (activating transcription factor 3)
- C14orf132 (chromosome 14 open reading frame 132)
- XBP1 (X-box binding protein 1)
- AKR1C1 (aldo-keto reductase family 1 member C1)
- IGKV1-5 (immunoglobulin kappa variable 1-5)
- STC2 (stanniocalcin 2)
- JUN (Jun proto-oncogene, AP-1 transcription factor subunit)
- ABCC4 (ATP binding cassette subfamily C member 4 (PEL blood group))
- GARS1 (glycyl-tRNA synthetase 1)
- ATP2A2 (ATPase sarcoplasmic/endoplasmic reticulum Ca2+ transporting 2)
- DNAJB1 (DnaJ heat shock protein family (Hsp40) member B1)
- SLC7A11 (solute carrier family 7 member 11)
- CHAC1 (ChaC glutathione specific gamma-glutamylcyclotransferase 1)
- BAG3 (BAG cochaperone 3)

Down-regulated or lower (32):
- ADM (adrenomedullin)
- AK4 (adenylate kinase 4)
- ARG1 (arginase 1)
- ARHGDIA (Rho GDP dissociation inhibitor alpha)
- BEX1 (brain expressed X-linked 1)
- BST2 (bone marrow stromal cell antigen 2)
- CA12 (carbonic anhydrase 12)
- CCN1 (cellular communication network factor 1)
- CCNE2 (cyclin E2)
- CD24 (CD24 molecule)
- CDC25A (cell division cycle 25A)
- CEACAM8 (CEA cell adhesion molecule 8)
- CKB (creatine kinase B)
- CNN2 (calponin 2)
- CRIP1 (cysteine rich protein 1)
- CXCR4 (C-X-C motif chemokine receptor 4)
- DCT (dopachrome tautomerase)
- EIF2S3 (eukaryotic translation initiation factor 2 subunit gamma)
- F12 (coagulation factor XII)
- GJA1 (gap junction protein alpha 1)
- IFI6 (interferon alpha inducible protein 6)
- INA (internexin neuronal intermediate filament protein alpha)
- MMP9 (matrix metallopeptidase 9)
- MRPL15 (mitochondrial ribosomal protein L15)
- MT1H (metallothionein 1H)
- NPR3 (natriuretic peptide receptor 3)
- S100A12 (S100 calcium binding protein A12)
- SERPINB9 (serpin family B member 9)
- SLC25A13 (solute carrier family 25 member 13)
- TIMM13 (translocase of inner mitochondrial membrane 13)
- TMEM45A (transmembrane protein 45A)
- VIM (vimentin)

Gene set: LJP005 BT20 3H-geldanamycin-10
